Set: BYL-719 GSE64033 mcf7:157
Species: Homo sapiens
Database: Enrichr library MCF7 Perturbations from GEO
Study: GSE64033
Set type: genes differentially expressed in MCF7 cells after a perturbation
Resource: http://www.ncbi.nlm.nih.gov/geo/

Up-regulated or higher (300):
ABHD17C, ACKR3, ACTB, ACTG1, AGR3, AKR1C3, AKR1D1, AKR7A2, ALPP, AMY1C, ANXA2P2, ANXA3, APEX1, APOD, APPBP2, ATP6V1G1, BAMBI, BOD1, BTBD2, BTG1, C17orf58, CAMLG, CAV1, CCNI, CD24,
CDH1, CDK5RAP3, CDK7, CERS2, CHST15, CHURC1, CIRBP, CITED2, CLCN7, CLDN3, CLIC3, COL5A1, COX6C, COX7A2L, CST3, CTDSP2, CTNNA1, CTSL, CXXC5, DAPP1, DAZAP2, DBNDD1, DDIT4, DECR1, DKK1,
DNAAF1, DNAJC28, ECH1, EEF2, EFHD1, EIF1, EIF3D, EIF3E, EIF3F, EIF3G, EIF3H, EIF3L, EIF4A2, EIF4B, ELAPOR1, ELP2, EPB41L4A-AS1, ESR1, EVL, EZR, FKTN, FLJ43681, FLNB, FOXA1, FRAT2,
FTL, GABARAPL2, GATA3, GDF15, GDI2, GJC1, GLUD1, GMPR2, GNB1, GNS, GPD1L, GPER1, GRN, GSTK1, GUSB, H1-2, H2AC18, H2AC19, H2AC20, H2AC25, H2AJ, H2BC21, H2BC5, H3P6, H4C8,
HCFC1R1, HEBP1, HIBADH, HLA-E, HNRNPA1P33, HSPB1, IGBP1, IGFBP4, IGFBP5, IL18, IMPDH2, IRS1, ISG20, IST1, KDELR1, KDM5B, KLF9, KLHDC2, KLK11, KRT13, KRT19, KRT8, LILRB3, LITAF, LMBRD1,
LOC729603, LRP10, LRRC74BNL, LTA4H, LXN, LYRM2, MBTPS1, MIR503HG, MKRN1, MLPH, MRFAP1, MXD4, MYH9, MYL12A, MYLIP, MYOF, NCOA4, NDUFB5, NFKBIA, NMD3, NOA1, NOP53, NPC2, NPEPL1, NQO1,
NRCAM, NRIP1, NSA2, NUCB1, OGA, PABPC1, PCBP2, PDCD7, PDE4C, PERP, PLSCR3, PMPCB, POLR1D, PPM1D, PPM1G, PPP1R15A, PRSS8, PRXL2A, PSAP, PTMA, PTPRF, PTTG1IP, QARS, RAB11A, RAB25,
RAB31, RACK1, RAMP2-AS1, RBIS, RHPN2, RNA18S5, RNVU1-18, ROCK2, RPL10A, RPL11, RPL13, RPL13A, RPL13AP6, RPL13P5, RPL14, RPL15, RPL17, RPL18A, RPL21P28, RPL22, RPL23, RPL23AP64, RPL3, RPL30, RPL31,
RPL35, RPL37A, RPL4, RPL41, RPL5, RPL6, RPL7, RPL7A, RPL9, RPS11, RPS14, RPS15, RPS16, RPS18, RPS25, RPS27A, RPS28, RPS29, RPS3, RPS3A, RPS4X, RPS5, RPS6, RPS8, RPS9,
RSL24D1, RUSF1, S100P, SAT1, SCARB2, SGSM2, SH3GLB2, SLC38A2, SLC39A6, SLC41A3, SMIM14, SMIM26, SMS, SNHG5, SNHG6, SNHG7, SOCS2, SPDEF, SPNS1, SPSB3, SPTSSB, SQSTM1, SRRM2, ST6GALNAC2, STC1,
STC2, SULF2, SYF2, SYTL4, TACSTD2, TAX1BP1, TBC1D9, TCAF1, TCEAL4, TFF3, TGFBI, THEM6, TKT, TM7SF2, TMBIM6, TMEM258, TMEM267, TMEM59, TMEM64, TMSB4X, TOMM20, TOMM7, TRAPPC6A, TSPAN31, TST,
TUG1, TXNIP, UBXN1, UGDH, UPK3BL1, UQCRBP1, VAMP8, VEZF1, VMP1, VPS28, VPS51, WBP2, WWP1, XBP1, YIPF3, YPEL3, ZDHHC7, ZFAS1, ZNF217, ZNF277, ZNF430, ZNF486, ZNF581, ZNF674, ZNF876P

Down-regulated or lower (300):
AARS1 ACAT2 ADRM1 AHSA1 AIMP2 AK2 ANP32B AP2S1 ARPC5L ASF1B ASS1 ATAD2 ATP5F1A ATP5F1B ATP5F1E ATP5MC1 ATP5MF ATP5PB ATP5PD ATP5PF AURKA AURKAIP1 AURKB BCL2L12 BCYRN1
BEX3 BMP7 BOLA3 C11ORF48 C1QBP CALM3 CARHSP1 CCNB2 CCND1 CCND3 CCT2 CCT8 CDC20 CDC45 CDCA5 CDK1 CDK2AP1 CDK4 CDKN3 CDT1 CENPB CENPN CENPW CEP55 CFL1
CHCHD2 CHLSN CKLF CKS1B CKS2 CMC2 COX17 COX4I1 COX5A COX5B COX7A2 COX8A COXFA4 CRABP2 CSE1L CYB5B CYBA CYC1 DAD1 DBI DCTPP1 DCXR DDT DDX39A DNAJA1
DNAJC8 DNAJC9 DNLZ DNMT1 DYNLL1 EBNA1BP2 EBP ECHS1 EDF1 ELOC EMD ENO1 ENY2 ERH FAM50A FAU FBL FDFT1 FEN1 FKBP4 GALK1 GAPDH GARS1 GGCT GINS2
GLRX5 GPX4 GTF3A GTPBP4 H2AZ1 H4C3 HES4 HES6 HIGD1A HINT1 HMGCS1 HMGN1 HNRNPA2B1 HNRNPAB HNRNPD HSP90AA1 HSPA8 HSPE1 ILF2 IMP4 IRAK1 IRX3 KPNA2 LAGE3 LDHA
LSM2 LSM3 LSM4 MANF MCM3 MCM6 MDH1 MDH2 MELK MIF MRGBP MRPL13 MRPL17 MRPL22 MRPL36 MRPL37 MRPL41 MRPL51 MRPS6 MTCH1 MYL12B MYL6 NAXE NDUFA12 NDUFAB1
NDUFB2 NDUFB7 NDUFB8 NDUFB9 NDUFS3 NDUFS5 NDUFS8 NEDD8 NME1-NME2 NOL11 NOL7 NUCKS1 NUDC NUDT14 NUDT5 NUP37 NXT1 OAZ1 PA2G4 PAFAH1B3 PAQR4 PARK7 PCLAF PDCD5 PFN1
PHGDH PIN1 PNP POLA2 POLE3 POLE4 POLR2G POMP PPIAL4A PRC1 PRDX1 PRDX5 PRELID1 PSMA3 PSMA4 PSMA5 PSMA6 PSMB1 PSMB2 PSMB3 PSMB5 PSMB6 PSMB7 PSMC1 PSMC2
PSMC3 PSMC5 PSMD14 PSMD6 PSME2 PTTG1 PTTG3P PUF60 QPRT RAB5IF RAD51C RAN RANBP1 RBM14 RCC2 RFC4 RN7SL1 RNASEH2A ROMO1 RPA3 RPL39 RPN1 RPS15A RPS17 RPS19
RPS26P11 RPS27 RRM1 RRP36 S100A10 SAE1 SARNP SCD SDF2L1 SDHB SEC61B SF3B4 SLC25A39 SLC25A5 SLC35B1 SLIRP SNAR-A1 SNRNP25 SNRPA1 SNRPB SNRPF SNRPG SOD1 SPC24 SRSF1
SRSF2 SRSF9 SSR4 STRA13 SUMO3 TBCA TECR TFF1 TFRC THOC7 TIMELESS TK1 TMA7 TMED10P1 TMED9 TMEM106C TMEM205 TMSB10 TOMM40 TOMM5 TOMM6 TPI1 TRA2B TRIP13 TRMT112
TRMT5 TSEN34 TTF2 TUBA1A TUBA1B TUBA1C TUBB TUBB3 TUBB4B TXN TXNDC17 TYMS UBB UBC UBE2C UBE2M UBE2T UQCC2 UQCRFS1 UQCRQ VDAC3 YARS1 YBX1 YWHAH YWHAQ
